# Diethylstilbestrol-2.8 mg/kg in Corn Oil-Rat-Bone marrow-3d

Organism: Rattus norvegicus
Source: Enrichr library DrugMatrix
Set type: genes differentially expressed in rat or human cells and tissues after a compound
Resource: https://ntp.niehs.nih.gov/drugmatrix/

Up-regulated or higher (311):
Samm50, Gar1, Ppp1cc, Urah, Rnh1, Sert1, Pcyt1a, Cebpd, Polr1h, LOC685548, Calm2, P4hb, Cbfb, Atp1b3, Tyrobp, Kmt5c, Plod2, Ube2z, Gpsm3, Psmg1, Nfkb1, Nudt21, Vps29, Cd47, Tmed10,
Rps5, Rack1, Glmp, Creb1, Cox7a2l, Stmp1, Yipf5, Gpc1, Mov10, Ndufs7, Cd63, Ppp3ca, Tmem256, Ceacam1, Hspa8, Uqcrc2, Dennd4b, Kansl1l, Map4k2, Ttyh3, Chd3, Apeh, Ifit1, Ucp2, Marf1,
Mgst1, C1qb, Bri3, Pnrc1, Psmd6, Sft2d1, Timm23, Ly86, Smad5, Psmb9, Marcksl1, Mrpl17, Rab11b, Samd9, Fbxw11, Tmbim6, Larp7, Parl, Rpl39, Prdx1, Alox5, Mgat3, Rgs19, Macroh2a1, Ppm1b,
Pip4p1, Gstm1, Mtarc2, Oasl, Akr1b1, Psmd11, Gss, Aif1, Wdr45, Psma1, Ctss, Phospho1, Itm2c, Gpx3, Pcolce, Mkrn1, Nap1l4, Slc25a3, Rab8a, Iah1, Cotl1, Nup37, C1qa, Serp1, Adgre5,
Golga7, Fcgrt, Sae1, RT1-Da, Ifit3, Lypla2, Cd302, Adam15, Ypel3, Mmp2, Arhgef7, G6pd, Hbs1l, Rpl29, Srgn, Stat2, Coa5, Prkag1, Dock8, Babam2, Btf3, Dusp2, Irf7, Fcna, Alox5ap,
Srrm1, Igfbp2, Kansl2, Cc2d1b, Vim, Cyp1a1, Ehd4, Atp6v1c1, Dohh, Plrg1, Slc7a7, Col10a1, Id1, Rraga, Azi2, Lbr, Lcn2, Ctsz, Vps36, Lage3, Thpol1, Psma6, Cd36, Tyms, Supt16h,
Arhgdib, Tle5, Dhrs1, Nkg7, Rassf5, Rgr, Gda, Tpt1, Tmem97, Itgb2, Msmo1, Oas1k, Trappc6a, Hacd2, Septin1, Rhog, Pole4, Psmc1, Hp, Pola2, Syk, Slc7a9, Bcas2, Ctsf, Spp1,
Fcgr1a, Papss1, Irf5, Slc12a2, Ccr5, Slc25a36, Alox15, Cdc42, Myo1g, Srsf11, Erp29, Rab11a, Atp5mc2, Degs1, Khk, Mtpn, Clcn1, Nsmaf, Tmcc2, Coq7, Apoa1, Nedd8, Selenow, Ptpn18, Adra1b,
Hck, Trir, Cd74, Canx, Psmb7, Ppp2r1b, Eif4ebp1, C5ar1, Pdia4, Ppp1r18, Lilrb4, Cnpy3, Pmvk, Hmgb2, Apoe, Lamtor1, Rnf5, Cggbp1, Pilrb2l2, Git2, Rheb, Rnf10, Pcna, Ldha, Fmnl1,
Ssr2, Tpm4, Sh2d3c, Mpnd, Ubqln1, Cstb, Zfp469, Acp5, Hmox1, C1qbp, Idh3g, Psmb10, Csde1, Ptgds, Selenop, Acta2, C1qc, Sp140, Pttg1ip, Lat, Ddx27, Cnn2, Atp5mc3, Pgls, Gstp1,
Bloc1s2, Rac1, Psmc5, Pgam1, Prdx2, Skap2, Flna, Prex1, Stat1, Tmem176a, Ccl6, Chst12, Rnf114, Zfp36, Mrpl10, Eif3g, Nme1, Alas2, Usp18, Grn, Ap2m1, Fcgr3a, Lrg1, Thrap3, Utp3,
Ppp1ca, Unc119, Vsir, Cpa3, Arap1, LOC100912041, Sparc, Brd2, Ctsc, Spc25, Thada, Id3, Fnbp4, Gtf2b, Tnf, Rps10, Sub1, S100a9, Usp3, RGD1563521, Atp5pb, Uso1, Psme1, Srsf5, Fam98a,
Tk1, Polr2g, Farsb, Fbxl5, Clns1a, Sdf2l1, RGD1565157, Col1a1, Cox5a, Dynll1, Hapln1

Down-regulated or lower (289):
Mrfap1, Brd7, Cdkn2c, Furin, Mier1, Creg1, Cxcl12, Rps17, Cdca4, Lcp1, Rb1, Ube2b, Urod, Isca1, Hadhb, Glod5, Atp2b1, Ddx6, Mmp14, Tm9sf1, Cdipt, Zc3h15-ps3, Mcm5, Btg2, LOC366772,
Fam174a, Tcp1, Nfe2, Bag6, Adss2, Npy, Ptpn11, Rbm10, Gmfg, Trak2, Spc24, Tpcn1, Zfand6, Hspe1, Tfrc, Ypel4, Fam117a, Irak1, Fgl2, Adprs, Eef1e1, Atp5f1a, Banf1, Dalrd3, Inhbe,
Fen1, Ube2j2, Txnip, Gemin2, Rpl32, Plac8, Arrb2, Ewsr1, Als2cl, Top1, Tuba1b, Map4k3, Rai14, Mta2, Sertad2, Abcf1, Cib1, Alad, Snx5, Gpsm2, Prelid1, Pgk1, Arf5, Mat2b, Ubqln4,
Fbl, Ghdc, Cmpk1, Hmgb1, Ran, Psme2, Brox, Minpp1, Cpeb4, Usp33, Atp5mf, Rnps1, Calm3, Cops6, Dus1l, Ccne1, Glul, Trappc1, Rbbp7, Dstn, Pcbp1, Rpl23, Fn3k, Ifrd2, Mif,
Son, Slc30a9, Acly, Gnb1, Psmb3, Pglyrp1, Haus4, Cndp1, Ncaph2, Hnrnpk, Syvn1, LOC120102456, Psmc4, Hrg, Mki67, Tln1, Abcb10, Prc1, Trim28, Mthfd2, Hdac1, Tubb4b, Rpl6, Eif3h, Nedd4l,
Psme4, Copb2, Ldhal1, Lig1, Csrp1, Igfbp5, Rps6, Fbxo7, Hopx, Arl6ip5, Hrk, Ybx3, Kif15, Nlgn2, Kcnn4, Fcnb, Dazap1, Hectd1, Hemgn, Tmem14c, Zbtb7a, Abcb6, Nop53, Dot1l, Cd53,
Cdv3l1, Snrpb, Rps20, Hk1, Akr1a1, Churc1, S100a4, Fth1, Ubl4a, H2ax, Septin5, Rps11, Carhsp1, Gsta2, Ezr, Pabir1, Gypc, Katnbl1, Eef2, Dnajc9, Sltm, Trappc13, Anapc15, Rexo2, Dnmt1,
Anp32e, Ddx39a, Ptpa, Stmn1, Serf2, Swi5, Sdcbp, Babam1, Prf1, Ndufa5, Tcp11l2, Lsm14a, Lgals3, Rnaset2, Ca2, Sirt7, Arhgap11a, Gclc, Synj1, Atp5mc1, Kdelr1, Rpl10a, Lrba, Ubr7, Myh9,
Mrps5, Cd37, Mrps12, Ip6k1, Tacr1, Vdac3, Fam120a, Ankrd13c, Sertad1, Memo1, Dennd5a, Larp4b, Pklr, Plcl2, Cyb5a, Manbal, Guk1, Tprg1l, Clta, Gabarap, Acyp1, Ptpn6, Hnrnpm, Rpsa, Pck2,
Tacc3, Uqcrh, Cnp, Puf60, Tgfbr1, Lyl1, Pgap6, Pacc1, Kel, Emb, Auh, Tagln2, Fem1b, Txn1, Rps15, Med25, Cox7b, Tcf19, Rab6a, Slc6a18, Lyz2, Eif2s1, Rpl12, Mxd4, Slc4a1,
Dync1i2, Cavin2, Prg2, Ncapd2, Lrwd1, Espl1, Hprt1, Rasa3, Uba2, Chchd3, Cks2, Eef1b2, Xpo7, Vps51, Rpl10, Mxd3, Kifc1, H2az2, Os9, Hnrnpa1, Sumo3, Rrm1, Bcap31, Psma2, Prph,
Rbm39, Spcs3, Notch2, Psmc2, Gusb, Rbm8a, Pip4k2a, Rps8, B3GNT1, Dut, Incenp, Hmbs, Fam111a, Tmpo
